LJP005 SKBR3 24H-GDC-0980-0.12
Homo sapiens, Enrichr library LINCS L1000 Chem Pert

Set type: genes differentially expressed after treatment with a drug or compound
Resource: https://clue.io/

Up-regulated or higher (93):
FXYD3, ESR1, BTG1, AGR2, TMEM63A, SRC, JMJD1C, SLC38A2, LONP2, DNAJC12, HEATR1, ZNF12, ZKSCAN1, LGR5, AMIGO2, GUSBP3, IRS1, TSC22D1, CREBL2, GDF15, GARRE1, NBR1, SNHG32, HBP1, SAT1,
RPL36, HNMT, RSRP1, AHR, GULP1, RPL31, XBP1, CD55, CEMIP, SLC12A2, FOXO3, IFI27, RTN2, CCNG2, CST1, PDLIM5, RNASET2, SLC39A8, SPDEF, GOLGA8A, TSPAN4, TTC3, SRSF7, IFITM1, ERBB3,
RNF43, STXBP2, MLPH, EXPH5, PLCB4, CAMK2N1, CEACAM6, KAT6B, KCNMA1, MZF1, MARCKS, PDCD6, CDH11, MAFF, PLXNB2, RAB13, URI1, DDB2, KCNN4, QPCT, MYLIP, ACKR3, GRB7, AHNAK, LOC100272216,
GALNT7, MVP, TOX3, ELF3, MXI1, TNNT1, LXN, VEGFA, PGAP3, CD46, PRAME, ANKRA2, S100P, USP34, LMNA, SH3BGRL, KLF4, GPR137B

Down-regulated or lower (118):
RRM2, FABP7, CDCA8, IGHD, KRT14, KRT17, MELK, HSPA8, APOH, CDCA3, H4C3, LTF, ENO1, RCAN2, DLGAP5, ESPL1, TMEM45A, GNAS, CDC42, KRT6B, AURKA, CCDC86, CKS2, ITM2A, SMC4,
BIRC5, GNAI1, STMN1, TUBB3, ANPEP, DCN, LMNB1, FGG, PPIC, SERPINA5, CCNA2, CHEK2, DTL, TPX2, IMPA2, NUSAP1, MYBL2, GYG1, MGP, KPNA2, NR2F6, MALL, RTN1, GAL, POLR3K,
TF, MSMB, SRSF3, CDK1, SDF2L1, COTL1, GSTA1, SLPI, PRPS1, FGFR3, SUB1, HSPH1, CHI3L1, NHERF1, CDC20, GPX3, CORO1A, TUBG1, PLK1, FGFR2, CEP55, FCER1A, HOPX, LBR, CENPA,
MYBL1, PPP2R1B, ALB, CDC25A, GINS2, SPINK5, PBK, LMO4, TRIP13, MCM10, TAGLN, KIF20A, TYMS, CRYAB, CCL2, KPNA3, ALDH1A1, DHCR7, TACC3, TUBB4B, AGT, SERPINA1, FEN1, GTSE1, ABCD3,
EBP, POSTN, CKS1B, CDC6, CDKN3, MKI67, KIF18B, SLC27A2, VBP1, TMEM97, KRT5, ANP32E, ILF2, EZH2, IL1R2, SUV39H1, CLU, PDZK1
